# Artesunate_NCI-H2030

Organism: Homo sapiens
Source: Harmonizome dataset Tahoe Therapeutics Tahoe 100M Perturbation Atlas
Set type: drug perturbation
Association: gene-drug perturbation associations by differential expression of gene following drug perturbation
Measurement: gene expression by RNA-seq

Artesunate perturbation in NCI-H2030 cell line (Tahoe Therapeutics)

Increased expression (100):
- MCL1 (MCL1 apoptosis regulator, BCL2 family member)
- AKAP12 (A-kinase anchoring protein 12)
- GRAMD1B (GRAM domain containing 1B)
- LDHA (lactate dehydrogenase A)
- PM20D1 (peptidase M20 domain containing 1)
- RPL3 (ribosomal protein L3)
- PDE4D (phosphodiesterase 4D)
- IGFBP3 (insulin like growth factor binding protein 3)
- APLP2 (amyloid beta precursor like protein 2)
- FAM107B (family with sequence similarity 107 member B)
- PITPNC1 (phosphatidylinositol transfer protein cytoplasmic 1)
- RPS4Y1 (ribosomal protein S4 Y-linked 1)
- EEF2 (eukaryotic translation elongation factor 2)
- BASP1 (brain abundant membrane attached signal protein 1)
- HNRNPA1 (heterogeneous nuclear ribonucleoprotein A1)
- SMOC1 (SPARC related modular calcium binding 1)
- TPM3 (tropomyosin 3)
- HSP90AB1 (heat shock protein 90 alpha family class B member 1)
- FGB (fibrinogen beta chain)
- FTH1 (ferritin heavy chain 1)
- SAMD4A (sterile alpha motif domain containing 4A)
- ERRFI1 (ERBB receptor feedback inhibitor 1)
- PPP3CA (protein phosphatase 3 catalytic subunit alpha)
- CYP24A1 (cytochrome P450 family 24 subfamily A member 1)
- HIVEP2 (HIVEP zinc finger 2)
- DOCK4 (dedicator of cytokinesis 4)
- FLNA (filamin A)
- SVIL (supervillin)
- THSD4 (thrombospondin type 1 domain containing 4)
- BRD2 (bromodomain containing 2)
- ACTN1 (actinin alpha 1)
- MYH9 (myosin heavy chain 9)
- ARHGAP26 (Rho GTPase activating protein 26)
- TBC1D8 (TBC1 domain family member 8)
- HSPA8 (heat shock protein family A (Hsp70) member 8)
- SOD2 (superoxide dismutase 2)
- WWOX (WW domain containing oxidoreductase)
- PCBP2 (poly(rC) binding protein 2)
- UBASH3B (ubiquitin associated and SH3 domain containing B)
- HDGF (heparin binding growth factor)
- APP (amyloid beta precursor protein)
- TXNRD1 (thioredoxin reductase 1)
- KYNU (kynureninase)
- GBE1 (1,4-alpha-glucan branching enzyme 1)
- ZSWIM6 (zinc finger SWIM-type containing 6)
- HNRNPA2B1 (heterogeneous nuclear ribonucleoprotein A2/B1)
- POTEF (POTE ankyrin domain family member F)
- RPL13A (ribosomal protein L13a)
- SFPQ (splicing factor proline and glutamine rich)
- MSN (moesin)
- MACF1 (microtubule actin crosslinking factor 1)
- FNDC3B (fibronectin type III domain containing 3B)
- PDLIM5 (PDZ and LIM domain 5)
- RPL18A (ribosomal protein L18a)
- MGAT5 (alpha-1,6-mannosylglycoprotein 6-beta-N-acetylglucosaminyltransferase)
- ATXN1 (ataxin 1)
- SLC39A14 (solute carrier family 39 member 14)
- PPP1R15A (protein phosphatase 1 regulatory subunit 15A)
- SRRM2 (serine/arginine repetitive matrix 2)
- IL6 (interleukin 6)
- AGAP1 (ArfGAP with GTPase domain, ankyrin repeat and PH domain 1)
- NCEH1 (neutral cholesterol ester hydrolase 1)
- DNAJC5 (DnaJ heat shock protein family (Hsp40) member C5)
- PLS3 (plastin 3)
- ADAR (adenosine deaminase RNA specific)
- CMIP (c-Maf inducing protein)
- ASPH (aspartate beta-hydroxylase)
- CALR (calreticulin)
- LPP (LIM domain containing preferred translocation partner in lipoma)
- RPS4X (ribosomal protein S4 X-linked)
- CD99 (CD99 molecule (Xg blood group))
- MYOF (myoferlin)
- HLA-A (major histocompatibility complex, class I, A)
- DYNC1H1 (dynein cytoplasmic 1 heavy chain 1)
- INHBA (inhibin subunit beta A)
- CANX (calnexin)
- PLEC (plectin)
- RAD51B (RAD51 paralog B)
- ITGA2 (integrin subunit alpha 2)
- TTC28 (tetratricopeptide repeat domain 28)
- PLOD2 (procollagen-lysine,2-oxoglutarate 5-dioxygenase 2)
- MAP4K4 (mitogen-activated protein kinase kinase kinase kinase 4)
- EGR1 (early growth response 1)
- PFKFB3 (6-phosphofructo-2-kinase/fructose-2,6-biphosphatase 3)
- PRKN (parkin RBR E3 ubiquitin protein ligase)
- DCAF8 (DDB1 and CUL4 associated factor 8)
- IMMP2L (inner mitochondrial membrane peptidase subunit 2)
- PFKP (phosphofructokinase, platelet)
- KRT18 (keratin 18)
- DOCK5 (dedicator of cytokinesis 5)
- PRDX1 (peroxiredoxin 1)
- BMP6 (bone morphogenetic protein 6)
- RRM2 (ribonucleotide reductase regulatory subunit M2)
- SIPA1L1 (signal induced proliferation associated 1 like 1)
- PHLDB2 (pleckstrin homology like domain family B member 2)
- TRAPPC9 (trafficking protein particle complex subunit 9)
- TPI1 (triosephosphate isomerase 1)
- AXL (AXL receptor tyrosine kinase)
- VEGFA (vascular endothelial growth factor A)
- CPNE1 (copine 1)

Decreased expression (100):
- VIM (vimentin)
- HSPA5 (heat shock protein family A (Hsp70) member 5)
- MT2A (metallothionein 2A)
- TMSB10 (thymosin beta 10)
- GAPDH (glyceraldehyde-3-phosphate dehydrogenase)
- IGF2 (insulin like growth factor 2)
- IER3 (immediate early response 3)
- TFPI2 (tissue factor pathway inhibitor 2)
- PTMA (prothymosin alpha)
- CAVIN1 (caveolae associated protein 1)
- ACTG1 (actin gamma 1)
- CALM2 (calmodulin 2)
- ERO1A (endoplasmic reticulum oxidoreductase 1 alpha)
- TPT1 (tumor protein, translationally-controlled 1)
- KPNB1 (karyopherin subunit beta 1)
- YWHAZ (tyrosine 3-monooxygenase/tryptophan 5-monooxygenase activation protein zeta)
- COXFA4L3 (cytochrome c oxidase associated subunit FA4L3)
- RPS6 (ribosomal protein S6)
- EIF1 (eukaryotic translation initiation factor 1)
- BHLHE40 (basic helix-loop-helix family member e40)
- VDAC1 (voltage dependent anion channel 1)
- USP3 (ubiquitin specific peptidase 3)
- HSP90AA1 (heat shock protein 90 alpha family class A member 1)
- S100A10 (S100 calcium binding protein A10)
- KDM3A (lysine demethylase 3A)
- CYRIB (CYFIP related Rac1 interactor B)
- PAWR (pro-apoptotic WT1 regulator)
- PFDN2 (prefoldin subunit 2)
- RAD21 (RAD21 cohesin complex component)
- NOP58 (NOP58 ribonucleoprotein)
- HSP90B1 (heat shock protein 90 beta family member 1)
- SCD (stearoyl-CoA desaturase)
- GARS1 (glycyl-tRNA synthetase 1)
- S100A6 (S100 calcium binding protein A6)
- RPS27A (ribosomal protein S27a)
- RPS24 (ribosomal protein S24)
- PUM2 (pumilio RNA binding family member 2)
- TAF1D (TATA-box binding protein associated factor, RNA polymerase I subunit D)
- KMT2E (lysine methyltransferase 2E (inactive))
- TRIO (trio Rho guanine nucleotide exchange factor)
- RPS2 (ribosomal protein S2)
- PTP4A1 (protein tyrosine phosphatase 4A1)
- HIF1A (hypoxia inducible factor 1 subunit alpha)
- RPL36 (ribosomal protein L36)
- GFPT1 (glutamine--fructose-6-phosphate transaminase 1)
- ELL2 (elongation factor for RNA polymerase II 2)
- FTL (ferritin light chain)
- ZNF292 (zinc finger protein 292)
- RPL34 (ribosomal protein L34)
- RHEB (Ras homolog, mTORC1 binding)
- ANKRD28 (ankyrin repeat domain 28)
- RPS25 (ribosomal protein S25)
- RACK1 (receptor for activated C kinase 1)
- SRGAP1 (SLIT-ROBO Rho GTPase activating protein 1)
- SLC38A1 (solute carrier family 38 member 1)
- RPL26 (ribosomal protein L26)
- GOLT1B (golgi transport 1B)
- WASF2 (WASP family member 2)
- TMEM123 (transmembrane protein 123)
- HMGA1 (high mobility group AT-hook 1)
- ZMYND8 (zinc finger MYND-type containing 8)
- LANCL1 (LanC like glutathione S-transferase 1)
- MKLN1 (muskelin 1)
- DENND4A (DENN domain containing 4A)
- ADGRG6 (adhesion G protein-coupled receptor G6)
- MAP4K5 (mitogen-activated protein kinase kinase kinase kinase 5)
- RPS8 (ribosomal protein S8)
- BABAM2 (BRISC and BRCA1 A complex member 2)
- MARCHF6 (membrane associated ring-CH-type finger 6)
- RPS16 (ribosomal protein S16)
- IMMT (inner membrane mitochondrial protein)
- WDR43 (WD repeat domain 43)
- TCEA1 (transcription elongation factor A1)
- ZFAND3 (zinc finger AN1-type containing 3)
- PARK7 (Parkinsonism associated deglycase)
- ACACA (acetyl-CoA carboxylase alpha)
- NPM1 (nucleophosmin 1)
- KHDC4 (KH domain containing 4, pre-mRNA splicing factor)
- RPL38 (ribosomal protein L38)
- ABI1 (abl interactor 1)
- SEPTIN7 (septin 7)
- AK1 (adenylate kinase 1)
- MATR3 (matrin 3)
- UBE2D3 (ubiquitin conjugating enzyme E2 D3)
- PHF20 (PHD finger protein 20)
- SRGN (serglycin)
- RTN4 (reticulon 4)
- ARPC2 (actin related protein 2/3 complex subunit 2)
- GORASP2 (golgi reassembly stacking protein 2)
- CDK6 (cyclin dependent kinase 6)
- PNISR (PNN interacting serine and arginine rich protein)
- MTHFD1L (methylenetetrahydrofolate dehydrogenase (NADP+ dependent) 1 like)
- ARL6IP1 (ARL6 interacting reticulophagy regulator 1)
- EIF3H (eukaryotic translation initiation factor 3 subunit H)
- RPLP1 (ribosomal protein lateral stalk subunit P1)
- TLK1 (tousled like kinase 1)
- TPD52 (tumor protein D52)
- PSMD14 (proteasome 26S subunit, non-ATPase 14)
- ANKRD11 (ankyrin repeat domain 11)
- BZW1 (basic leucine zipper and W2 domains 1)
